Gene list: BRD-A55484088_BNTX maleate_MCF7_24.0_h_10.0_um
Species: Homo sapiens
Database: Harmonizome dataset LINCS L1000 CMAP Signatures of Differentially Expressed Genes for Small Molecules
Set type: small molecule perturbation
Association: gene-small molecule associations by differential expression of gene following small molecule perturbation
Measurement: gene expression by L1000 assay

Increased expression (113):
- 1060P11.3
- AAK1 (AP2 associated kinase 1)
- ABHD4 (abhydrolase domain containing 4, N-acyl phospholipase B)
- ADM (adrenomedullin)
- AKAP17A (A-kinase anchoring protein 17A)
- AKR1B1 (aldo-keto reductase family 1 member B)
- AKR1B10 (aldo-keto reductase family 1 member B10)
- AKR1C1 (aldo-keto reductase family 1 member C1)
- AKR1C2 (aldo-keto reductase family 1 member C2)
- ANKRD12 (ankyrin repeat domain 12)
- ATF3 (activating transcription factor 3)
- ATG101 (autophagy related 101)
- BAG3 (BAG cochaperone 3)
- BMP2 (bone morphogenetic protein 2)
- BRD2 (bromodomain containing 2)
- BRD4 (bromodomain containing 4)
- CADM1 (cell adhesion molecule 1)
- CAPN2 (calpain 2)
- CCL5 (C-C motif chemokine ligand 5)
- CCNL1 (cyclin L1)
- CHORDC1 (cysteine and histidine rich domain containing 1)
- COL1A1 (collagen type I alpha 1 chain)
- COL1A2 (collagen type I alpha 2 chain)
- COL3A1 (collagen type III alpha 1 chain)
- COL6A2 (collagen type VI alpha 2 chain)
- CYLD (CYLD lysine 63 deubiquitinase)
- DDIT3 (DNA damage inducible transcript 3)
- DLX2 (distal-less homeobox 2)
- DNAJB1 (DnaJ heat shock protein family (Hsp40) member B1)
- DNAJB2 (DnaJ heat shock protein family (Hsp40) member B2)
- DNAJB4 (DnaJ heat shock protein family (Hsp40) member B4)
- DNAJB9 (DnaJ heat shock protein family (Hsp40) member B9)
- DUSP1 (dual specificity phosphatase 1)
- DUSP5 (dual specificity phosphatase 5)
- EIF2AK3 (eukaryotic translation initiation factor 2 alpha kinase 3)
- ENC1 (ectodermal-neural cortex 1)
- EPHX1 (epoxide hydrolase 1)
- EZR (ezrin)
- F3 (coagulation factor III, tissue factor)
- FN1 (fibronectin 1)
- FOSL2 (FOS like 2, AP-1 transcription factor subunit)
- FTL (ferritin light chain)
- GABARAPL1 (GABA type A receptor associated protein like 1)
- GABPB1 (GA binding protein transcription factor subunit beta 1)
- GADD45A (growth arrest and DNA damage inducible alpha)
- GADD45B (growth arrest and DNA damage inducible beta)
- GATA6 (GATA binding protein 6)
- GEM (GTP binding protein overexpressed in skeletal muscle)
- HBEGF (heparin binding EGF like growth factor)
- HCAR3 (hydroxycarboxylic acid receptor 3)
- HERPUD1 (homocysteine inducible ER protein with ubiquitin like domain 1)
- HLA-DQA1 (major histocompatibility complex, class II, DQ alpha 1)
- HMOX1 (heme oxygenase 1)
- HSPA6 (heat shock protein family A (Hsp70) member 6)
- HSPD1 (heat shock protein family D (Hsp60) member 1)
- HSPH1 (heat shock protein family H (Hsp110) member 1)
- ID1 (inhibitor of DNA binding 1)
- IGHD (immunoglobulin heavy constant delta)
- IL10RA (interleukin 10 receptor subunit alpha)
- ITCH (itchy E3 ubiquitin protein ligase)
- JAG1 (jagged canonical Notch ligand 1)
- JMJD6 (jumonji domain containing 6, arginine demethylase and lysine hydroxylase)
- JUN (Jun proto-oncogene, AP-1 transcription factor subunit)
- KCMF1 (potassium channel modulatory factor 1)
- KCTD5 (potassium channel tetramerization domain containing 5)
- KDM3A (lysine demethylase 3A)
- KLF4 (KLF transcription factor 4)
- KRT6A (keratin 6A)
- LBH (LBH regulator of Wnt signaling pathway)
- LCN2 (lipocalin 2)
- LMO4 (LIM domain only 4)
- MAFF (MAF bZIP transcription factor F)
- MAP1LC3B (microtubule associated protein 1 light chain 3 beta)
- MICALL1 (MICAL like 1)
- MIR22HG (MIR22 host gene)
- MYO10 (myosin X)
- NDRG1 (N-myc downstream regulated 1)
- NFIL3 (nuclear factor, interleukin 3 regulated)
- OSER1 (oxidative stress responsive serine rich 1)
- P4HA2 (prolyl 4-hydroxylase subunit alpha 2)
- PDGFA (platelet derived growth factor subunit A)
- PDXK (pyridoxal kinase)
- PGC (progastricsin)
- PKP1 (plakophilin 1)
- PMAIP1 (phorbol-12-myristate-13-acetate-induced protein 1)
- PPP1R15A (protein phosphatase 1 regulatory subunit 15A)
- RANBP2 (RAN binding protein 2)
- RIOK3 (RIO kinase 3)
- RIT1 (Ras like without CAAX 1)
- RLF (RLF zinc finger)
- RND3 (Rho family GTPase 3)
- RNF19B (ring finger protein 19B)
- RYBP (RING1 and YY1 binding protein)
- SAT1 (spermidine/spermine N1-acetyltransferase 1)
- SERPINH1 (serpin family H member 1)
- SFTPA2 (surfactant protein A2)
- SFTPB (surfactant protein B)
- SFTPC (surfactant protein C)
- SIK1 (salt inducible kinase 1)
- SMAD7 (SMAD family member 7)
- SOWAHC (sosondowah ankyrin repeat domain family member C)
- STX1A (syntaxin 1A)
- STX3 (syntaxin 3)
- TRIB1 (tribbles pseudokinase 1)
- TUBA4A (tubulin alpha 4a)
- TUFT1 (tuftelin 1)
- TXNRD1 (thioredoxin reductase 1)
- UBR4 (ubiquitin protein ligase E3 component n-recognin 4)
- UPP1 (uridine phosphorylase 1)
- VEGFA (vascular endothelial growth factor A)
- YAP1 (Yes1 associated transcriptional regulator)
- ZBTB43 (zinc finger and BTB domain containing 43)
- ZFP36 (ZFP36 zinc finger CCCH-type)

Decreased expression (104):
- ABLIM1 (actin binding LIM protein 1)
- ADD3 (adducin 3)
- APOD (apolipoprotein D)
- ARL6IP5 (ARF like GTPase 6 interacting protein 5)
- ATP1A2 (ATPase Na+/K+ transporting subunit alpha 2)
- AURKA (aurora kinase A)
- AZGP1 (alpha-2-glycoprotein 1, zinc-binding)
- B3GNT1
- BDH1 (3-hydroxybutyrate dehydrogenase 1)
- BHLHE41 (basic helix-loop-helix family member e41)
- BUB1 (BUB1 mitotic checkpoint serine/threonine kinase)
- CA12 (carbonic anhydrase 12)
- CCNA2 (cyclin A2)
- CD36 (CD36 molecule (CD36 blood group))
- CDC20 (cell division cycle 20)
- CDK1 (cyclin dependent kinase 1)
- CDK2 (cyclin dependent kinase 2)
- CDKN3 (cyclin dependent kinase inhibitor 3)
- CENPA (centromere protein A)
- CHRDL1 (chordin like 1)
- CILP (cartilage intermediate layer protein)
- CRABP2 (cellular retinoic acid binding protein 2)
- CXCL12 (C-X-C motif chemokine ligand 12)
- DCPH1 (damage control phosphatase 1)
- DCUN1D4 (defective in cullin neddylation 1 domain containing 4)
- DLGAP5 (DLG associated protein 5)
- DMD (dystrophin)
- DNAJC12 (DnaJ heat shock protein family (Hsp40) member C12)
- DUT (deoxyuridine triphosphatase)
- EBP (EBP cholestenol delta-isomerase)
- EIF5A (eukaryotic translation initiation factor 5A)
- ESR1 (estrogen receptor 1)
- FKBP3 (FKBP prolyl isomerase 3)
- GALNT6 (polypeptide N-acetylgalactosaminyltransferase 6)
- GAS1 (growth arrest specific 1)
- GINS2 (GINS complex subunit 2)
- GTF3A (general transcription factor IIIA)
- HADH (hydroxyacyl-CoA dehydrogenase)
- HMGB2 (high mobility group box 2)
- HMMR (hyaluronan mediated motility receptor)
- HPGD (15-hydroxyprostaglandin dehydrogenase)
- IFIT1 (interferon induced protein with tetratricopeptide repeats 1)
- IFITM1 (interferon induced transmembrane protein 1)
- IFITM2 (interferon induced transmembrane protein 2)
- IGF1 (insulin like growth factor 1)
- IGFBP4 (insulin like growth factor binding protein 4)
- IMPDH2 (inosine monophosphate dehydrogenase 2)
- ISOC1 (isochorismatase domain containing 1)
- KIF20A (kinesin family member 20A)
- KPNA2 (karyopherin subunit alpha 2)
- LEPR (leptin receptor)
- LGALS3BP (galectin 3 binding protein)
- LIG1 (DNA ligase 1)
- LIPA (lipase A, lysosomal acid type)
- LXN (latexin)
- MAD2L1 (mitotic arrest deficient 2 like 1)
- MAGED2 (MAGE family member D2)
- MAPT (microtubule associated protein tau)
- MARCKS (myristoylated alanine rich protein kinase C substrate)
- MFAP5 (microfibril associated protein 5)
- MREG (melanoregulin)
- MUC1 (mucin 1, cell surface associated)
- MYB (MYB proto-oncogene, transcription factor)
- NBN (nibrin)
- NHP2 (NHP2 ribonucleoprotein)
- OGN (osteoglycin)
- OLFM1 (olfactomedin 1)
- PAICS (phosphoribosylaminoimidazole carboxylase and phosphoribosylaminoimidazolesuccinocarboxamide synthase)
- PBK (PDZ binding kinase)
- PCLAF (PCNA clamp associated factor)
- PCNA (proliferating cell nuclear antigen)
- PDGFRL (platelet derived growth factor receptor like)
- PIP (prolactin induced protein)
- PLK1 (polo like kinase 1)
- POLE2 (DNA polymerase epsilon 2, accessory subunit)
- POLG2 (DNA polymerase gamma 2, accessory subunit)
- PSENEN (presenilin enhancer, gamma-secretase subunit)
- PTTG1 (PTTG1 regulator of sister chromatid separation, securin)
- RASSF2 (Ras association domain family member 2)
- RBM3 (RNA binding motif protein 3)
- RET (ret proto-oncogene)
- RFC3 (replication factor C subunit 3)
- RHOBTB3 (Rho related BTB domain containing 3)
- RRM2 (ribonucleotide reductase regulatory subunit M2)
- SCD (stearoyl-CoA desaturase)
- SCGB1D2 (secretoglobin family 1D member 2)
- SCNN1A (sodium channel epithelial 1 subunit alpha)
- SERPINA3 (serpin family A member 3)
- SERPINF1 (serpin family F member 1)
- SH3BGRL (SH3 domain binding glutamate rich protein like)
- SLC39A6 (solute carrier family 39 member 6)
- SORL1 (sortilin related receptor 1)
- SPDEF (SAM pointed domain containing ETS transcription factor)
- SRPX (sushi repeat containing protein X-linked)
- STMN1 (stathmin 1)
- TFF1 (trefoil factor 1)
- TFF3 (trefoil factor 3)
- TFPI2 (tissue factor pathway inhibitor 2)
- THBS1 (thrombospondin 1)
- TMEM50A (transmembrane protein 50A)
- TOP2A (DNA topoisomerase II alpha)
- TUBA1A (tubulin alpha 1a)
- TUBB (tubulin beta class I)
- TYMS (thymidylate synthetase)
